# TAXOL

Organism: Homo sapiens
Source: PTMsigDB
Category: sites that change under a drug in P100 assays

Proteins with sites that go up (101):
- WAC (WW domain containing adaptor with coiled-coil): S64 up
- WRNIP1 (WRN helicase interacting protein 1): S65 up
- QARS1 (glutaminyl-tRNA synthetase 1): S70 up
- CTPS1 (CTP synthase 1): S562 up
- NOLC1 (nucleolar and coiled-body phosphoprotein 1): S623 up; S538 up
- MDC1 (mediator of DNA damage checkpoint 1): S168 up
- STK10 (serine/threonine kinase 10): T952 up
- EIF4ENIF1 (eukaryotic translation initiation factor 4E nuclear import factor 1): S670 up
- PPIG (peptidylprolyl isomerase G): S687 up
- CDYL (chromodomain Y like): S149 up
- GEMIN7 (gem nuclear organelle associated protein 7): T3 up
- PIKFYVE (phosphoinositide kinase, FYVE-type zinc finger containing): S1754 up
- SLC4A1AP (solute carrier family 4 member 1 adaptor protein): S82 up
- SAFB2 (scaffold attachment factor B2): S444 up
- IRF2BP2 (interferon regulatory factor 2 binding protein 2): S240 up
- RNF20 (ring finger protein 20): S138 up
- EBAG9 (estrogen receptor binding site associated antigen 9): S36 up
- BCLAF1 (BCL2 associated transcription factor 1): S268 up
- BAG4 (BAG cochaperone 4): S179 up
- MLLT1 (MLLT1 super elongation complex subunit): S292 up
- PLEKHO1 (pleckstrin homology domain containing O1): S227 up
- EPB41L2 (erythrocyte membrane protein band 4.1 like 2): S614 up
- DOCK7 (dedicator of cytokinesis 7): S2129 up
- SRCAP (Snf2 related CREBBP activator protein): S2430 up
- SEPTIN9 (septin 9): S85 up
- LMNB1 (lamin B1): S393 up
- EDC3 (enhancer of mRNA decapping 3): S161 up
- ZC3H18 (zinc finger CCCH-type containing 18): S868 up; S487 up
- MAP4 (microtubule associated protein 4): S825 up
- CNOT12 (CCR4-NOT transcription complex subunit 12): S1652 up
- TBC1D9B (TBC1 domain family member 9B): S463 up
- PHLDB1 (pleckstrin homology like domain family B member 1): S489 up
- LBR (lamin B receptor): S99 up
- SMAD9 (SMAD family member 9): T136 up
- HIRIP3 (HIRA interacting protein 3): S530 up
- CDC20 (cell division cycle 20): T70 up
- SMARCA5 (SNF2 related chromatin remodeling ATPase 5): S116 up
- RPS18 (ribosomal protein S18): S2 up
- PLEC (plectin): S21 up
- ARFIP1 (ARF interacting protein 1): S132 up
- RSBN1 (round spermatid basic protein 1): S547 up
- TACC2 (transforming acidic coiled-coil containing protein 2): S2226 up
- MARCKSL1 (MARCKS like 1): S36 up; S101 up
- ASAP3 (ArfGAP with SH3 domain, ankyrin repeat and PH domain 3): S286 up
- SLC4A7 (solute carrier family 4 member 7): S233 up
- CHAMP1 (chromosome alignment maintaining phosphoprotein 1): S507 up
- NCOR1 (nuclear receptor corepressor 1): S1322 up
- SF3B2 (splicing factor 3b subunit 2): S309 up
- RPS6KA4 (ribosomal protein S6 kinase A4): S745 up
- Q16637: T69 up
- PPP1R18 (protein phosphatase 1 regulatory subunit 18): S530 up
- ZNF24 (zinc finger protein 24): S274 up
- HMGA1 (high mobility group AT-hook 1): S44 up
- PPP1R35 (protein phosphatase 1 regulatory subunit 35): S52 up
- NUP93 (nucleoporin 93): S767 up
- HJURP (Holliday junction recognition protein): S412 up
- FOXN3 (forkhead box N3): S448 up
- ZC3HC1 (zinc finger C3HC-type containing 1): S370 up
- AKIRIN2 (akirin 2): S21 up
- RALBP1 (ralA binding protein 1): S645 up
- PPHLN1 (periphilin 1): S205 up
- DPYSL3 (dihydropyrimidinase like 3): T509 up
- SMAD3 (SMAD family member 3): T132 up
- SORBS2 (sorbin and SH3 domain containing 2): S553 up; S302 up
- PTGES3 (prostaglandin E synthase 3): S113 up
- TCOF1 (treacle ribosome biogenesis factor 1): S1350 up
- LDB1 (LIM domain binding 1): S302 up
- SH3GL1 (SH3 domain containing GRB2 like 1, endophilin A2): S288 up
- SRRM1 (serine and arginine repetitive matrix 1): S450 up
- SURF6 (surfeit 6): S74 up
- SREK1 (splicing regulatory glutamic acid and lysine rich protein 1): T363 up
- TNFAIP3 (TNF alpha induced protein 3): S573 up; S575 up
- LRRC41 (leucine rich repeat containing 41): S155 up
- LUC7L2 (LUC7 like 2, pre-mRNA splicing factor): S347 up
- HNRNPLL (heterogeneous nuclear ribonucleoprotein L like): S68 up
- CDK17 (cyclin dependent kinase 17): S180 up
- ZC3H13 (zinc finger CCCH-type containing 13): S1208 up
- NAP1L1 (nucleosome assembly protein 1 like 1): S69 up
- RBM26 (RNA binding motif protein 26): S127 up
- RRP36 (ribosomal RNA processing 36): S73 up
- HP1BP3 (heterochromatin protein 1 binding protein 3): T51 up
- ANLN (anillin, actin binding protein): S927 up
- MAP7D1 (MAP7 domain containing 1): S399 up
- AKAP13 (A-kinase anchoring protein 13): S1565 up
- NOL9 (nucleolar protein 9): S487 up
- PATJ (PATJ crumbs cell polarity complex component): T335 up
- JPT1 (Jupiter microtubule associated homolog 1): S87 up
- SRRM2 (serine/arginine repetitive matrix 2): S2449 up
- MAP1B (microtubule associated protein 1B): T1949 up
- NFRKB (nuclear factor related to kappaB binding protein): S298 up
- CCDC137 (coiled-coil domain containing 137): S19 up
- FAM193A (family with sequence similarity 193 member A): S642 up
- DTNA (dystrobrevin alpha): S662 up
- PDS5B (PDS5 cohesin associated factor B): S1383 up
- LRRFIP1 (LRR binding FLII interacting protein 1): S120 up
- CDCA3 (cell division cycle associated 3): S68 up
- BUB1B (BUB1 mitotic checkpoint serine/threonine kinase B): S543 up
- NHSL3 (NHS like 3): S959 up
- CARMIL2 (capping protein regulator and myosin 1 linker 2): S1381 up
- GIGYF2 (GRB10 interacting GYF protein 2): S30 up
- PRP4K (pre-mRNA processing factor kinase PRP4K): S354 up

Proteins with sites that go down (59):
- ABI1 (abl interactor 1): S225 down
- AFDN (afadin, adherens junction formation factor): S1107 down
- AFF1 (ALF transcription elongation factor 1): S588 down
- AHCTF1 (AT-hook containing transcription factor 1): S528 down
- ANKS1A (ankyrin repeat and sterile alpha motif domain containing 1A): S647 down
- ATRX (ATRX chromatin remodeler): S316 down
- BRAF (B-Raf proto-oncogene, serine/threonine kinase): S151 down
- CARMIL1 (capping protein regulator and myosin 1 linker 1): S1288 down
- CCNT2 (cyclin T2): S480 down
- CDK1 (cyclin dependent kinase 1): T14 down
- CEP170 (centrosomal protein 170): S838 down
- CFL1 (cofilin 1): S3 down
- CFL2 (cofilin 2): S3 down
- DCP1A (decapping mRNA 1A): S525 down
- DES (desmin): S432 down
- EEF2 (eukaryotic translation elongation factor 2): S502 down
- EIF4G1 (eukaryotic translation initiation factor 4 gamma 1): S1231 down
- ERRFI1 (ERBB receptor feedback inhibitor 1): S369 down
- IRF2BPL (interferon regulatory factor 2 binding protein like): S659 down
- IRS2 (insulin receptor substrate 2): T350 down
- JUN (Jun proto-oncogene, AP-1 transcription factor subunit): S58 down
- KDM5C (lysine demethylase 5C): S301 down
- KMT2D (lysine methyltransferase 2D): S4822 down
- LARP1 (La ribonucleoprotein 1, translational regulator): S521 down
- LARP7 (La ribonucleoprotein 7, transcriptional regulator): S261 down
- LIMD1 (LIM domain containing 1): S424 down
- LMNA (lamin A/C): S22 down
- LMO7 (LIM domain 7): S300 down
- MEPCE (methylphosphate capping enzyme): S60 down
- MSL1 (MSL complex subunit 1): S126 down
- MVB12A (multivesicular body subunit 12A): S232 down
- NCAPH2 (non-SMC condensin II complex subunit H2): S284 down
- NCBP1 (nuclear cap binding protein subunit 1): S22 down
- NPAT (nuclear protein, coactivator of histone transcription): S207 down
- NUMB (NUMB endocytic adaptor protein): S295 down
- NUMBL (NUMB like endocytic adaptor protein): S324 down
- NUP153 (nucleoporin 153): S614 down
- PACS2 (phosphofurin acidic cluster sorting protein 2): S453 down
- PAGR1 (PAXIP1 associated glutamate rich protein 1): S237 down
- PAK2 (p21 (RAC1) activated kinase 2): S141 down
- PALLD (palladin, cytoskeletal associated protein): S893 down
- PARD3 (par-3 family cell polarity regulator): Y1080 down
- PARVA (parvin alpha): S8 down
- PCBP1 (poly(rC) binding protein 1): S264 down
- PKN1 (protein kinase N1): S495 down
- PKN2 (protein kinase N2): S497 down
- PLIN3 (perilipin 3): S241 down
- PPP2R5D (protein phosphatase 2 regulatory subunit B'delta): S89 down
- PRKCA (protein kinase C alpha): S226 down
- PTMA (prothymosin alpha): S2 down
- RAI14 (retinoic acid induced 14): T249 down; T249 down
- SEPTIN7 (septin 7): T426 down
- SPECC1L (sperm antigen with calponin homology and coiled-coil domains 1 like): S868 down
- SRRT (serrate, RNA effector molecule): S51 down
- STMN1 (stathmin 1): S25 down
- SULF2 (sulfatase 2): S838 down
- TBC1D1 (TBC1 domain family member 1): S614 down
- TFPT (TCF3 fusion partner): S249 down
- XRCC6 (X-ray repair cross complementing 6): T455 down

Proteins with sites that go both ways (6):
- NOC2L (NOC2 like nucleolar associated transcriptional repressor): S56 up; S672 down; S673 down
- ZNF592 (zinc finger protein 592): S1089 up; S322 up; T6 down
- DNTTIP2 (deoxynucleotidyltransferase terminal interacting protein 2): S381 up; T232 down; S117 down
- GPRIN1 (G protein regulated inducer of neurite outgrowth 1): S850 up; S75 down
- FXR2 (FMR1 autosomal homolog 2): T411 up; S603 down
- AHNAK (AHNAK nucleoprotein): S559 up; S115 up; S135 down; S2397 down
